Gene set: AA-72-JP86_0.01uM
Species: Homo sapiens
Database: Harmonizome dataset NIBR DRUG-seq U2OS MoA Box Gene Expression Profiles
Description: Dose=0.01uM, Delamanid (Novartis, 6480466)
Link: https://pubchem.ncbi.nlm.nih.gov/compound/6480466
Set type: drug perturbation
Association: gene-drug perturbation associations by differential expression of gene following drug perturbation
Measurement: gene expression by RNA-seq

Increased expression (10):
LDHB BLVRB EIF3K YWHAB PSMD12 RPS29 LGALS1 COX6A1 RPS28 MYL6

Decreased expression (67):
CHERP, HGS, AVPI1, PITX1, LAMP2, ANP32E, PLXNA3, KIAA0930, NR2F6, PSMD2, PNO1, ACD, SNTA1, BAG1, RAB34, TRABD, SLC25A3, RITA1, HELZ2, SCAF1, GPAT4, SEL1L3, GTPBP2, COPA, METTL22,
PLCG1, FAM89B, DEPDC1, B4GALNT4, B2M, ATP5F1B, POFUT1, COG8, PDP2, DCP1A, HEXD, GXYLT2, MYBL2, CD151, SMYD5, CCND3, INTS14, SHKBP1, RELL1, VGF, HMGXB3, LRTOMT, LGALS3BP, SIRT6, HSF1,
FKBP4, FTL, AP3M2, TPI1, HOOK3, UBL7, ALDH18A1, SGPL1, VPS11, APEX2, C6orf136, PPP5C, LRRC75A, LRP6, CTIF, HDLBP, HM13
